Organism: Homo sapiens
Source: Enrichr library LINCS L1000 Chem Pert
Set type: genes differentially expressed after treatment with a drug or compound
Resource: https://clue.io/

Up-regulated or higher (60):
ACTC1 ADGRE5 AK4 ALOX5 AMPD3 ANKRD36B CETN2 COL1A2 COL3A1 CYFIP2 DDX17 DES DSG2 EIF1AY EIF5A ENO1 EPCAM FAM149A FBN2 FOLR1 G0S2 HGF HLA-DQA1 HLA-DQB1 IFI6
IFITM1 IGFBP2 IGFBP5 KCNMA1 KDM5D LAPTM4B LARS1 LGALS3BP LOC100272216 LYN MAP1B MXRA7 NIBAN1 NMU NPIPB3 NUPR1 PLAT POLR2E PRAME PRSS21 RAB2A RAMP1 RGS2 RPS4Y1 SEL1L3
SEPTIN2 SERPINE1 SPP1 TGFA TRAK2 TTC3 UCHL1 WDTC1 WFDC1 WFDC2

Down-regulated or lower (108):
- EGR1 (early growth response 1)
- ID3 (inhibitor of DNA binding 3)
- TPSB2 (tryptase beta 2)
- IRS2 (insulin receptor substrate 2)
- MAK16 (MAK16 homolog)
- BASP1 (brain abundant membrane attached signal protein 1)
- ZNF217 (zinc finger protein 217)
- TASOR2 (transcription activation suppressor family member 2)
- TFAP2B (transcription factor AP-2 beta)
- TIMM9 (translocase of inner mitochondrial membrane 9)
- PIK3C2B (phosphatidylinositol-4-phosphate 3-kinase catalytic subunit type 2 beta)
- CLU (clusterin)
- GATA3 (GATA binding protein 3)
- NUP62 (nucleoporin 62)
- CCNE2 (cyclin E2)
- DNAJB1 (DnaJ heat shock protein family (Hsp40) member B1)
- ADO (2-aminoethanethiol dioxygenase)
- PIK3R1 (phosphoinositide-3-kinase regulatory subunit 1)
- GPRC5A (G protein-coupled receptor class C group 5 member A)
- RBM15 (RNA binding motif protein 15)
- KRT19 (keratin 19)
- S100A8 (S100 calcium binding protein A8)
- FZD7 (frizzled class receptor 7)
- FOXO1 (forkhead box O1)
- VAV3 (vav guanine nucleotide exchange factor 3)
- NFKBIA (NFKB inhibitor alpha)
- HMOX1 (heme oxygenase 1)
- TFAP2C (transcription factor AP-2 gamma)
- RBMS1 (RNA binding motif single stranded interacting protein 1)
- SCGB2A2 (secretoglobin family 2A member 2)
- KLF4 (KLF transcription factor 4)
- NET1 (neuroepithelial cell transforming 1)
- PTGER4 (prostaglandin E receptor 4)
- MT1X (metallothionein 1X)
- EGR2 (early growth response 2)
- TSC22D2 (TSC22 domain family member 2)
- CDKN1B (cyclin dependent kinase inhibitor 1B)
- ESR1 (estrogen receptor 1)
- AHR (aryl hydrocarbon receptor)
- TGFBR3 (transforming growth factor beta receptor 3)
- ELF1 (E74 like ETS transcription factor 1)
- TIPARP (TCDD inducible poly(ADP-ribose) polymerase)
- HLF (HLF transcription factor, PAR bZIP family member)
- BAMBI (BMP and activin membrane bound inhibitor)
- RANBP6 (RAN binding protein 6)
- USP1 (ubiquitin specific peptidase 1)
- CYP1B1 (cytochrome P450 family 1 subfamily B member 1)
- NFIL3 (nuclear factor, interleukin 3 regulated)
- TGIF1 (TGFB induced factor homeobox 1)
- GSPT2 (G1 to S phase transition 2)
- CPA3 (carboxypeptidase A3)
- NR3C1 (nuclear receptor subfamily 3 group C member 1)
- GADD45B (growth arrest and DNA damage inducible beta)
- SPINK1 (serine peptidase inhibitor Kazal type 1)
- DUSP4 (dual specificity phosphatase 4)
- IER3 (immediate early response 3)
- UMPS (uridine monophosphate synthetase)
- DDX28 (DEAD-box helicase 28)
- DDIT4 (DNA damage inducible transcript 4)
- RPP38 (ribonuclease P/MRP subunit p38)
- BTG1 (BTG anti-proliferation factor 1)
- BEX1 (brain expressed X-linked 1)
- PLEKHF2 (pleckstrin homology and FYVE domain containing 2)
- CXCL14 (C-X-C motif chemokine ligand 14)
- MYC (MYC proto-oncogene, bHLH transcription factor)
- SESN1 (sestrin 1)
- KRT7 (keratin 7)
- SMAD3 (SMAD family member 3)
- AKR1C3 (aldo-keto reductase family 1 member C3)
- DUSP5 (dual specificity phosphatase 5)
- IER5 (immediate early response 5)
- XBP1 (X-box binding protein 1)
- EIF5 (eukaryotic translation initiation factor 5)
- TPSAB1 (tryptase alpha/beta 1)
- CEBPA (CCAAT enhancer binding protein alpha)
- SLC30A1 (solute carrier family 30 member 1)
- FOXA1 (forkhead box A1)
- BAG5 (BAG cochaperone 5)
- SOX4 (SRY-box transcription factor 4)
- RNF139 (ring finger protein 139)
- NRIP1 (nuclear receptor interacting protein 1)
- XIST (X inactive specific transcript)
- PTPRO (protein tyrosine phosphatase receptor type O)
- CEBPB (CCAAT enhancer binding protein beta)
- SCGB1D2 (secretoglobin family 1D member 2)
- SUV39H1 (SUV39H1 histone lysine methyltransferase)
- CITED2 (Cbp/p300 interacting transactivator with ED-rich tail 2)
- ISG20L2 (interferon stimulated exonuclease gene 20 like 2)
- RHOB (ras homolog family member B)
- RRS1 (regulator of ribosome synthesis 1)
- RAP2B (RAP2B, member of RAS oncogene family)
- FASTKD5 (FASTK mitochondrial RNA regulator 5)
- RIOX1 (ribosomal oxygenase 1)
- ZFP36L2 (ZFP36 like 2 zinc finger CCCH-type)
- CXCL12 (C-X-C motif chemokine ligand 12)
- CDCA4 (cell division cycle associated 4)
- IER2 (immediate early response 2)
- GATA2 (GATA binding protein 2)
- JADE2 (jade family PHD finger 2)
- SMAD7 (SMAD family member 7)
- NTRK2 (neurotrophic receptor tyrosine kinase 2)
- MAFF (MAF bZIP transcription factor F)
- TOB1 (transducer of ERBB2, 1)
- LYPD3 (LY6/PLAUR domain containing 3)
- CDC25A (cell division cycle 25A)
- PLPP3 (phospholipid phosphatase 3)
- ADRB2 (adrenoceptor beta 2)
- SGK1 (serum/glucocorticoid regulated kinase 1)

Set: LJP006 MCF7 3H-alvocidib-0.37
